Organism: Homo sapiens
Source: Enrichr library Sciplex Drug Perturbation Signatures 2025
Set type: genes differentially expressed after treatment with a drug or compound
Resource: https://jaspar.elixir.no/

Up-regulated or higher (500):
CSDE1, NLK, TBX18, RAI14, PRPSAP2, MPHOSPH10, FTO, TPM4, MAML2, SLC9A1, TM7SF3, LMBR1, MED14, PKM, LAMP1, TRAPPC9, TMTC4, EIF4G1, PHF3, EFR3A, DST, CST3, DSPP, ZHX2, CENPX,
STAU1, GIGYF2, UBR2, NCAPD2, ZNF318, PFAS, IPO8, SETBP1, PMS1, ELMO1, ACTR3, NFIB, ACTR2, POFUT3, PDS5B, ANKRD28, ZZZ3, UBTF, XPO1, DHX9, CHORDC1, RAB10, PTGR1, CDK17, EXTL3,
LOXL2, UBE4B, SMYD3, TTC21B, VGLL4, PHC3, SRPK1, ITPKB, CCDC88A, JAK1, GPR107, TRIO, MPDU1, CLIP2, EPHX1, XRCC6, RNF215, SPATS2L, NPTN, AKR1C1, PRRC2C, AP1S3, NAMPT, GAPDH, FDFT1,
TK1, GLDC, DNM1, JMY, PPM1B, GATAD2A, LARGE1, PTGES2, PRKACB, CNTN1, GPATCH2, SPATS2, ALDH3A1, CALM2, TAF3, CLCF1, KRT8, MYO18A, PPHLN1, RTN4, RPRD1A, BAZ1B, EBF1, SCFD1, IGF2BP3,
SREBF2, XPC, TCHP, BRCA2, RABEP1, LHFPL2, KIF18B, TUBB, FAU, MEIS2, VTI1A, GTF3C1, GNE, S100A10, DNA2, ABTB3, ATP2B1, AP2S1, UGDH, MCM4, ORC4, CDKL1, CNNM1, CSNK1G2, SACS,
ASAP1, SKIC3, SLK, RSL24D1, RSU1, DCTN1, PPP3CC, CDC123, COX8A, SGPP1, PRKDC, HSPA4, DIAPH1, LRP10, CTBP2, UBE2R2, UBE2G1, KANK1, TCERG1, MALT1, TTC13, EPB41L4A, CBX5, SLC7A5, MAST2,
DDX11, PIAS1, APRT, CAPZB, SYT1, ZNF367, GINS1, HDAC4, NAT10, GNB1, ARHGAP26, ANKIB1, BASP1, PDE4D, SMARCC2, CAMKMT, BRD9, DDI2, PROCR, ZNF777, NCAPG2, PTPN9, ITM2C, SH3RF2, S100A4,
SRPK2, OSMR, ELOVL6, NARS1, SLC12A2, AKR1C3, ANXA1, HAGH, EIF2AK2, ERGIC2, PCDHB16, LIMD1, ATP5MC2, GCLM, DYNC1H1, ZNF507, YWHAB, ZDHHC14, ZC3H8, MAST4, LRP6, ATAD5, ATAD2, ZDHHC20, CDYL,
CXXC1, HIF1A, ALDH1A1, RNF38, TPD52L1, S100A6, POLR2J3, ZNF782, SYNJ2, CHST11, WDR27, ZZEF1, CELSR1, CENPF, IQGAP2, BCLAF1, ABHD12, MCM10, MBNL1, PPARG, RAPH1, JPT1, REEP5, DUS2, ZFAND3,
RBL1, DYNC1LI2, SLMAP, AKR1B10, ROCK2, SEL1L, BRCA1, INVS, TBX3, FANCC, MAP3K12, HECTD4, PRKRIP1, MSH3, SPNS1, H1-3, PPP1CA, UBASH3B, NUP155, ITFG1, PHF23, WWC1, DPYSL2, SCD, CAMSAP2,
ABCC2, TFAP2A, ARHGAP35, ATP5F1E, CTCF, RPL23A, SRPRA, CHMP2B, TBC1D9B, SELENOI, AGTPBP1, ATM, SEPTIN7, PRDM2, KIF4A, SON, MYOF, PRIM2, UBB, NACA, OXSR1, RPL37A, BSG, KIF5B, CACNB2,
GLS2, RNF10, PRSS3, NCOR1, P3H1, RPL10A, GIPC1, NLN, ZFP91, DHRS7B, TXLNA, UBR4, TMEM230, IQCB1, GALM, ZNF260, LPP, WBP11, EIF5B, MCPH1, FAT1, LRIG1, SYCP2L, NDUFB2, ASPM,
AKR1B1, CCT7, MRPS34, EPB41L1, SGCD, IPMK, MPG, DFFA, ZNF678, TNFRSF10A, NIPBL, COG4, NRCAM, OST4, ANO6, SNX2, DENND1A, TPI1, SORT1, ANXA2, H4C3, PTPN14, USP13, MEF2A, ACADVL,
RAD21, SCYL3, MAGI3, TMTC2, UIMC1, HJURP, ENO1, DBI, KIF13B, MAPKAP1, VPS72, BICDL1, THOC2, EXOC7, CLEC16A, CYFIP1, PGRMC1, PLPP1, GATD1, ANKRD11, TGFB1, PRMT3, MAGT1, SECISBP2L, MITF,
PHGDH, HSP90AA1, ABCC1, PDLIM1, LIN52, CAND1, ATP1B1, RPLP0, C2CD5, ADAM17, CD63, DIAPH2, PPP3CA, SLC7A11, TNS3, SMURF1, DNAJC1, TPST1, CHCHD3, TMPO, TGIF1, MDH2, GRB2, TAOK3, AEBP2,
DYNC1LI1, TRA2B, NCOA6, EARS2, XRN1, DDOST, PPP1R21, ACTN4, IGF2BP1, FAM120A, MRPL9, CARMIL1, DIAPH3, TSC22D1, FIGN, WWC3, CRADD, TUBB4B, GTF2H3, DSTN, YY1, TBC1D5, MAN1A2, FADS2, SGO2,
ZC3H3, PSMA1, PFN1, VPS13D, PARPBP, ANKRD17, MAP1B, GRTP1, SLC35F3, RSRC2, WNT7B, TBC1D4, MAVS, ZFP36L1, FBXL17, GNL3L, RCAN2, OSGIN2, PTRH2, CRTC1, TXN2, NCOA5, SOCS6, MYO19, ALKBH5,
FUBP1, PSMD14, PPA2, IGFBP6, TUBA1B, RSPO3, RPAP2, HMGCS1, EGLN1, TIAM1, FLRT3, OAZ1, MRPS10, PLCH1, PTPRS, RIC8B, PUDP, MUSK, HUWE1, ECI1, TEAD1, NRAS, GBA2, CEACAM6, RAD51B,
CAVIN1, LDLR, DAZAP1, ATP6V0E1, SPTBN1, ECT2, POLR1A, ST3GAL2, SLC2A6, B4GALT4, DOCK9, QSER1, UBE2H, AKR1C2, POLR2L, SASS6, ITGAV, AP1M2, UBL4A, CCT4, MTMR4, CEP128, EPN1, KRT18, PPP2R5C,
KMT2C, LDHA, NDUFS6, MMADHC, RPL6, SYNM, ASPH, L2HGDH, KDELR1, GNAS, ZNF800, PLPP2, KLHL36, NQO1, MYH9, SLC2A1, PTBP3, HNRNPA2B1, ABL1, CD151, SLC38A2, CYRIB, JOSD2, PTCD3, BBX

Down-regulated or lower (500):
MTCL1, CDC42BPB, RPS17, RPS19, UPF3B, NUMB, NOP58, TNRC6B, SLC9A8, NKTR, NSMCE2, CALU, TUT4, BCAS3, TP63, PDGFD, TSKU, FBXO11, STX8, CCDC47, PTPRA, CADM2, PKP4, PYGB, TPCN1,
NFAT5, GALNT15, NCOA3, ATXN3, MYO1E, FNDC3A, PLCB1, NUP160, ALCAM, RBM6, POU2F1, SLC22A3, NUP210, CLIP1, SNX6, TTC27, TMOD3, RPL13A, IQGAP1, ELF2, RANBP17, IGF1R, IGFBP4, ST6GAL2, GTF2IRD1,
UBE2D2, SIPA1L3, XRRA1, WASHC4, KYNU, ABHD2, PSME4, MCTP1, PSIP1, ATP11C, ARSD, TMEM131, SURF4, CDC42BPA, UBE2E2, PLEKHA7, BLTP2, PTK2, LANCL1, KIF21A, AKT3, BICC1, ZFC3H1, KPNA2, PPP2R2A,
ST13, WWOX, AFDN, CNOT10, P3H2, SEMA4B, ACO2, SMAD2, PUM3, FNBP4, LGR4, USP34, RPL23, EIF3A, CORO1C, THSD7A, FLNB, GOLGB1, ATXN1, TMEM65, PARD3, VCAN, EPN2, RAB1A, RMND5A,
CNNM2, PMEPA1, SLC25A37, IRS2, PRKAA1, GNA12, RILPL1, WAC, MCU, LITAF, RBM39, SLC20A2, SLC6A4, MAP4K3, PCED1B, FBXO17, GMDS, IMMP2L, TTC7A, DPP8, PDIA4, LEPROT, SPAST, LSM14A, ORAI2,
ZMYM4, ATXN2, DDX17, SEZ6L2, HERC4, CRK, MGLL, NOL10, COL4A5, SLC23A1, ARID4B, METTL16, GBE1, AGO2, COPB1, NXPE3, PDIA3, CANX, RPS2, RPL28, MAP3K2, PCDH9, NBAS, KRT81, EPS15,
CACNA1D, DCBLD2, UBR5, SPPL2A, PAPPA, WDR70, TOP1, SUPT16H, GCC2, EEF1D, XIAP, ANP32A, HP1BP3, P4HB, PEMT, PDE7B, HIP1, SLC25A2, PRSS23, MAP3K20, SIL1, STK24, EZR, SFTPA2, ERRFI1,
MLXIP, OSBPL10, SMARCA1, ARID2, RBM20, DSG2, ZMYND8, TAF15, ACYP2, CENPP, DENND5B, ZSWIM7, FGB, PDE1C, TTC3, DAD1, RUSC2, GSR, FOXP1, NF1, WWTR1, TTC19, SHANK2, CYP24A1, KIFC3,
ZMYM2, DSCAML1, CA12, STAMBP, ABTB2, YWHAQ, MDM2, GPC6, LRBA, AK1, ANTXR1, RUNDC1, BIRC6, ADIPOR2, TFPI, SEC23IP, PDLIM5, PIR, UBE2K, SPRED2, CAMSAP1, RPS6KA3, CORO2A, ZNF609, XPNPEP3,
ATP2A2, GRIN2D, GPATCH8, DHX29, FN1, SLC39A11, THRAP3, PSD3, IGSF1, RNF115, ENOSF1, CP, RPN2, GLG1, BRD10, RPLP1, FILIP1, STRN3, SYNRG, FLNA, WSB1, DCAKD, ITGB1BP1, AKAP12, HSD17B11,
EIF4G3, WDR20, PRR11, YWHAZ, USP3, MARK3, RACK1, KDM5A, MEGF9, AUH, AP1G1, ZFX, PPIB, ZSWIM6, HNRNPC, OPHN1, SND1, PDE10A, B4GALT1, AMBRA1, TRPM7, TMCC1, ATP9A, USP53, RALGAPA1,
FAM107B, SH3D19, HIBADH, CERS6, RPS5, ZBTB20, SRSF4, PDXK, CMTM8, CUX1, UBE2E1, TM9SF3, RHPN2, HSP90B1, MRTFA, ZNF652, SGMS1, RBFOX3, ARIH1, JMJD1C, BICD1, THADA, ICE2, FLOT2, ANKRD44,
RPS3, PRKCSH, PDS5A, GPD2, HDLBP, ERC2, UNK, CALD1, CSNK2A2, PHF14, FGA, VPS35, RPS11, EIF3H, ANAPC5, NR3C1, UBAP2, R3HDM1, RALGAPB, RBM3, PDK4, EML4, WDR75, SEMA3C, DNAAF9,
TAF2, USP32, VPS54, SLTM, MFHAS1, VCL, PEAK1, ZFAND6, TASOR2, FBXL20, CNTNAP3B, PITPNC1, RRBP1, RPL3, PPP5C, FNBP1, URI1, STAT3, ASH1L, RPS18, THSD4, CPLANE1, TM4SF4, ALDH7A1, NRG1,
RTN3, BAIAP2L1, TM4SF1, KMT5B, MICAL3, GFPT1, ZNRF3, PLIN4, GNPDA1, HERC2, LARP1B, TMEM135, FTL, CRYBG3, ABL2, N4BP2L2, SEMA3A, RBFOX2, CCT3, LGALS3BP, PCNX2, RPS29, SSH2, LTBP3, MAP3K3,
FCGBP, MUC5AC, SLC41A2, CYB5B, MTHFD1L, PUS7, SCMH1, XRCC5, PRDX1, CARNMT1, PDCD6IP, BMPR2, ARL15, NRP1, LAMP2, COBLL1, MPHOSPH9, PAFAH1B1, MAP4K4, SIK3, RAB27B, RPH3AL, ARMH3, PRPF3, ITSN2,
BABAM2, LUC7L, ARHGEF28, FHIT, ATP6AP1, PDE8A, RRAS2, CADM1, FARS2, SP3, ABCC3, ERBIN, NFE2L2, IPO7, PRKCA, MYO5A, GOLGA4, ESYT2, SPAG9, TJP1, NETO2, SLC4A7, RHOBTB3, RPS27A, TAX1BP1,
TXNRD1, RNF19A, MKI67, GRAMD1A, EVA1C, PAN3, EHBP1, MYO1D, GART, EVI5, KCNT2, VEZT, TLK2, CYP20A1, CAMK1D, USP36, COX7A2, RNF145, HNF1A, NBEAL1, LARP4B, TPR, SBNO1, RNF13, RAB6A,
EXT1, ACACA, PBX1, CRIM1, CELF1, GRK3, TCF7L2, FZR1, LRMDA, CD55, CMIP, CDK13, SRFBP1, TPX2, LRP11, AFF4, AZIN1, SIRT1, PHACTR4, PYGL, LPGAT1, FNDC3B, PLEC, PTPN2, PSMA7,
MTUS1, KPNA6, PALS1, JARID2, LAMB1, LIMCH1, SENP6, CKAP5, FAM222B, MORF4L1, PDE3A, SESTD1, VIM, AGR2, ARFGEF2, SVIL, RBM33, RESF1, PICALM, PTPRJ, ACBD3, CWF19L1, SQSTM1, ITGA3, PTPRF

Gene list: A549 JNJ-26854165 10NM 24H
